# LJP009 MCF7 24H-CGP-60474-0.37

Organism: Homo sapiens
Source: Enrichr library LINCS L1000 Chem Pert
Set type: genes differentially expressed after treatment with a drug or compound
Resource: https://clue.io/

Up-regulated or higher (135):
ALDH1A2, ALDH1A3, ALDH5A1, AMFR, ASMTL, ATP2C1, ATP5F1D, AXL, BAG1, CALD1, CASP7, CAV1, CAV2, CAVIN2, CD47, CDC42, CFD, CKB, CLEC2B, COL18A1, COL1A2, COL3A1, COL5A2, COL6A1, COTL1,
CPM, CRYAB, CXCL1, CXCL2, CXCL3, CXCL8, CYB5A, CYBRD1, DBN1, DDHD2, DDX3Y, DPP4, DRAP1, EGR1, EHBP1, EIF1AY, EIF5A, EPHX1, FAM149A, FMO2, FOLR1, FOSB, FOXF1, FTH1, G0S2,
GALNT12, GFUS, GNB5, GPC4, GPX1, GPX3, GSTM3, GSTP1, GULP1, HCAR3, HSD17B4, HSPB8, ID4, IDO1, IFI30, IFITM1, IFITM2, IFITM3, IFT57, ITGB5, KDM5D, KLHL21, KRT13, LAMA4, LAMP3,
LCN2, LHFPL6, LRBA, LTBP3, LY6E, MBNL2, MBOAT7, MDFIC, ME1, MEIS2, METRN, MSN, MSX1, MX1, NDUFB2, NQO2, ODC1, OLFM4, P3H2, PFKM, PGGHG, POLR2E, POLR2L, PPIC, PPP1R1A,
PRAME, PRKAR2B, PSMB9, PSPH, PTCH1, PTGS1, PYCR1, QDPR, RPS4Y1, RTN1, SCGB2A1, SCNN1A, SEL1L3, SEMA3A, SERPINB1, SERPING1, SLC47A1, SORD, SRPX, ST6GALNAC4, STC1, STEAP1, TBC1D9B, TCL1A, TFPI2,
TGFA, TMEM47, TPM2, TSPAN4, UBE2E3, UBE2M, UBE3B, UCHL1, UQCR11, WFDC2

Down-regulated or lower (142):
CDCA4, CALML5, NOL11, TSKU, DHRS2, DCPH1, RAB33A, DLK1, RYBP, CCNB2, LXN, CEBPB, AKR1C3, SERPINB5, PIK3C2B, TPBG, IMP3, KRT23, PDCD10, CDC20, SOX4, PIGC, TMEM97, TLK2, USP7,
WEE1, ARHGEF3, ZNF217, UBE2C, KRT6B, TACSTD2, NOP56, BAG5, RRS1, TIMM9, NUP85, TCF7L2, PLPP3, ATP1B1, H2BC8, NET1, IER3, TLE1, CRBN, CCNA2, KLK6, HSPA2, ENC1, HILPDA, GATA3,
SLC38A1, KRT7, TSPYL5, PTRH2, MTSS1, TOB2, HSPA6, CYP1B1, XBP1, TBP, TXLNA, MARCKS, XIST, VEGFA, CDK7, EAPP, THUMPD1, MYBL1, HNRNPA1, GTPBP8, PSD3, FA2H, TFF1, SQLE, SLC19A2,
RFC4, NUP62, GATM, BAG3, PLIN2, BLCAP, RNPS1, POLE2, TOB1, ABCF3, ZFP36L2, PARP2, HSPA8, SRSF5, VGLL4, PTX3, OPN3, GPSM2, H2AX, CD58, WASHC4, CA12, SNX5, RNF128, GALNT6,
NGDN, CSTF1, CCNG2, RIOX1, RPL36AL, MSMO1, RAE1, MREG, GSPT2, JMJD6, ATMIN, TUBB2A, PRP4K, CXCL14, IGFBP5, S100P, PCNA, BAMBI, TASOR2, CDKN1B, BASP1, NEAT1, IER5, MAFF, PLK1,
RNMT, MYC, EIF5, SPINK1, LDLR, SLC38A2, NXT1, DNAJB1, PTGER4, KPNA2, HSD17B2, RPP38, IDI1, SDC4, CSNK1D, CANT1, MELK
